# Sasapyrine

Organism: Homo sapiens
Source: Enrichr library LINCS L1000 Chem Pert Consensus Sigs
Set type: genes differentially expressed after treatment with a drug or compound
Resource: https://maayanlab.cloud/sigcom-lincs/#/Download

Up-regulated or higher (247):
A2M, ABCG2, ACAT2, ACSL5, ADAM12, ADGRL2, ADM, AEBP1, AHNAK, AMMECR1, ANGPT2, ANK2, APOLD1, AQP3, ASAP1, ASS1, BAALC, BCHE, BEX1, BMPR1A, BRD2, C3, C7, CA12, CA2,
CAMK2N1, CCDC47, CCL20, CD93, CD99, CDC42, CDC7, CDK14, CDKN2C, CES3, CFI, CH25H, CLIC5, CNIH3, CNOT4, CNPY3, COL11A1, COL14A1, COL5A2, COPS7A, COXFA4L2, CPS1, CRABP1, CSRP2, CTSA,
CX3CR1, CXCL12, CXCL14, CXCL5, CXCL8, CYTL1, DAXX, DCHS1, DNAJA3, DPP8, DPY19L1, DTL, EBLN2, EDNRB, EEF1A2, EGFL6, EHD3, EMP2, ESR1, F13A1, FABP7, FAM107A, FANCG, FBLN1, FBXO11,
FBXW12, FCGBP, FCGR3B, FGFR1, FHOD1, FLNC, FLT1, FOXF1, G0S2, GGH, GINS3, GJA1, GNAI1, GOLGA8H, GPM6B, HAL, HEY1, HILPDA, HNRNPA1, HOPX, HOXB6, HOXB7, HOXC10, HOXC6, IGF1,
IGF1R, IGFBP4, IGFBP5, IKBKE, IKZF1, IL11RA, IL6, IL7R, ISLR, ITIH5, ITM2C, ITPKB, JMJD6, KBTBD11, KDM3A, KLF6, KLK6, LAMA4, LAMB1, LAMP5, LDB2, LIMCH1, LMO2, LONP2, LOXL2,
LPCAT1, LRP4, LRRC17, LRRFIP1, MAF, MARCKS, MAST2, MAST4, MELK, MFAP4, MID1, MMP9, MRC2, MRPS28, MSX1, MT1X, MTHFD1, MTUS1, MXRA5, MYBPC1, MYLK, NAT1, NDE1, NDNF, NETO2,
NNMT, NOLC1, NOTCH3, NPTX2, NR3C1, NRN1, NUP85, NVL, OLFM1, OLFML3, ORC6, PCDH17, PCLAF, PCOLCE, PCSK5, PFDN6, PFKFB3, PIK3C2B, PLIN2, PLS3, PRKDC, PTCH1, PTX3, PURA, PXDN,
RAD23B, RAPGEF5, RARRES2, RBM6, RGS3, RGS5, RUFY2, S100A7, S1PR1, SCD5, SCML1, SCRG1, SDC1, SEMA5A, SFRP1, SHCBP1, SLC30A1, SMC1A, SORL1, SP110, SPARC, SPARCL1, SPON1, SPON2, SPP1,
SPRY1, SPRY4, SRPX2, STK10, STK17A, SVEP1, SYNM, SYT17, TAF1D, TBL1X, TBX3, TCF7, TCN1, TFAP2C, TFF3, TFPI2, THBS2, THY1, TIAM1, TM9SF3, TMBIM6, TMEM100, TMEM204, TNFRSF10B, TNNT1,
TOP2A, TRIM9, TRMT13, TSPAN7, TWIST1, TYMS, UNG, VDAC1, VEGFA, VWF, WDTC1, WSB1, WT1, WWTR1, XPO7, ZC3HAV1, ZCCHC24, ZFHX4, ZNF160, ZNF217, ZNF267, ZNF586

Down-regulated or lower (244):
ABCC5, ACSL3, ACTB, ADA2, ADAMDEC1, AFP, AKR1C1, AKR1C2, AKR1C3, ALB, ALCAM, ALDH1A1, AMIGO2, ANPEP, ANXA3, AP1S2, APOA2, ARL4A, ATF3, ATP8A1, B3GNT2, BASP1, BCAS3, BEX4, BIK,
BSPRY, BTG2, CAPG, CAPN1, CAPNS1, CAPRIN1, CAVIN1, CCDC85B, CCL8, CCN2, CD44, CD59, CD9, CDC20, CDS1, CEBPG, CHAC1, CHIC2, CHKA, CITED2, CKAP4, CKB, CLDN4, CLEC10A, CLIC3,
COBLL1, COL1A2, COL9A2, COMT, CPB1, CREB1, CREB3L2, CRISP3, CST3, CTSZ, CXCL9, CYB5R1, CYBA, CYBRD1, CYCS, CYP1B1, DEF8, DHCR7, DIXDC1, DKK1, DNAJC6, DNASE2, DNM1L, DRC9, DUSP1,
E2F2, E2F5, EFEMP1, EFHD1, EFNB2, EGR1, EHF, EIF2S2, ELF5, EPB41L4B, EPCAM, FADS3, FAM117A, FAM171A1, FBP1, FGL2, FLNA, FOLR1, FST, FTH1, FUCA1, GABRP, GALC, GALNT3, GCHFR,
GLS, GNA11, GNAS, GTPBP8, GZMB, HACD1, HBD, HEBP2, HLA-DQB1, HPSE, HSD17B12, HSPA8, HTATIP2, ICA1, ID1, IDO1, IFITM1, IFITM3, IGFBP6, IL17RC, ITGA6, JCHAIN, JUNB, KCNN4, KCTD5,
KDELR3, KIF13B, KIF5B, KRT16, KRT17, KRT19, KRT5, KYNU, LAPTM4B, LGALS3, LGR5, LRRC8D, LTA4H, LTF, MAMLD1, MAP1LC3B, MAP7, MAPKBP1, MCTP1, ME2, MFAP5, MICAL2, MLF1, MMP12, MMP7,
MPP1, MRPS12, MS4A6A, MYB, MYCL, MYO6, NCF4, NDUFS7, NEU1, NPC2, NR1D2, NR4A2, OAT, ODC1, PARVB, PDHX, PDP1, PERP, PHACTR2, PIP5K1B, PLBD1, PLD3, PLEKHB1, POLR2I, POLR2L,
POSTN, PPL, PPM1H, PPP1R15A, PRKAR2B, PROM1, PSCA, PTP4A1, QDPR, RANBP1, RBM3, RBP4, RNASE6, RRAS, RTN3, SCN3A, SERPINI1, SH3BP4, SH3GLB2, SH3TC1, SIK1, SIRT3, SLC15A2, SLC5A6, SLC9D1,
SNCA, SNRPB, SORBS2, SORT1, SOSTDC1, SPEN, SRC, SSBP2, ST18, STEAP3, STK26, STK38L, SVIL, SYNJ2, TAX1BP3, TBC1D9, TCL1A, TFAM, TGFB1, TM4SF1, TM7SF2, TMEM185B, TMEM259, TMPRSS2, TNFSF10,
TNNC1, TOLLIP, TPD52L1, TRIP6, TSPAN8, TSPYL4, TSPYL5, TTR, TUBB2A, TUFT1, TYMP, UBE2M, UBE2S, UQCRFS1, VTCN1, XK, YME1L1, ZDHHC4, ZKSCAN1
